Organism: Homo sapiens
Source: Enrichr library RummaGEO DrugPerturbations 2025
Set type: genes differentially expressed after treatment with a drug or compound
Resource: https://rummageo.com/

Up-regulated or higher (643):
AAMDC, ABCF1, ABHD16A, ACAD9, ACTG1, ACTR1A, AIMP1, AIMP2, AKR1B10, ALG14, ANO10, AP1B1, AP1S3, APEX1, APH1A, APTX, ARL16, ARL2, ARPC1A, ARPC1B, ARPC3, ARRB2, ASCC1, ASNS, ASPHD1,
ATP1B3, ATP5F1A, ATP5MF-PTCD1, ATP5PF, ATP6V0E1, ATP6V1D, ATP6V1E1, ATP6V1F, ATP6V1G1, AUNIP, B2M, BAG2, BAX, BBIP1, BET1, BEX3, BEX5, BLOC1S1, BOLA2B, BRMS1L, BZW2, C11orf98, C12orf57, C14orf119, C18orf32,
C19orf53, C1D, C1orf50, C5orf15, C6orf136, C9orf72, CALD1, CALM2, CAPZA1, CASP4, CBY1, CCDC124, CCDC25, CCDC51, CCDC57, CCDC59, CCDC78, CD63, CD68, CDC42, CDIP1, CDK11B, CDT1, CEBPA, CENPM,
CENPS-CORT, CETN2, CETN3, CFDP1, CHCHD10, CHCHD7, CHMP2A, CHMP4B, CHMP5, CHPT1, CHTF8, CHURC1, CIAO2B, CIRSR, CISD1, CKB, CKS1B, CLDN7, CMC2, CMSS1, CNIH1, CNOT3, COA3, COA4, COA5,
COA8, COASY, COIL, COMMD3, COQ4, COX16, COX4I1, COX6A1, COX6C, COX7B, CPTP, CSAG1, CSE1L, CSTB, CTBS, CWF19L2, CYB561D2, CYB5A, CYCS, CYLD, CYREN, DAD1, DBI, DCAF5, DCAF6,
DCT, DCTD, DCTN6, DDA1, DDRGK1, DDX19A, DDX5, DDX56, DECR1, DELE1, DERL2, DHRS7B, DHX38, DIO3, DLGAP3, DMAC1, DNAAF4, DNAJA1, DNPEP, DPH3, DPM3, DPY30, DRAM2, DROSHA, DYNC1I2,
DYNLRB1, ECPAS, EDF1, EEF1A1, EEF1A2, EEF1B2, EFS, EGR3, EIF1AX, EIF2S2, EIF3D, EIF3E, EIF3G, EIF4EBP3, EIF5B, ELOC, EMC6, EML2, ENSA, ENY2, ERC2, ESD, ESF1, ETFRF1, EYA3,
FABP6, FAH, FAM167B, FAM25G, FBXO5, FCF1, FKBP3, FOLH1, FRG1, FYTTD1, GABPA, GAGE2A, GATD1, GDF9, GNG5, GNL3, GPX8, GRHL2, GRINA, GTF2H2C, GTF2H4, GTF2IRD2B, GULP1, H2AC12, H2AC7,
H2BC12, H2BC15, H2BC21, H2BC4, H3C7, HADHA, HAGH, HAUS2, HBQ1, HDIP1, HLA-A, HLA-B, HLA-E, HM13, HMGA1, HMGB1, HMGCL, HMGXB4, HNRNPC, HNRNPD, HNRNPH1, HNRNPH3, HSPB1, HSPE1, ID1,
ID3, IER3IP1, IER5L, IFITM2, IGFBP3, IMPDH2, INTS11, IQCK, ITCH, ITGAE, ITGB1, ITGB3BP, JPT1, JPT2, JTB, JUP, KCNN2, KCTD5, KLC1, KLF10, KNSTRN, KRTCAP2, KRTCAP3, LASP1, LETMD1,
LITAF, LLPH, LOC102724023, LRRC26, LSM2, LSM6, LTBP3, LYSMD1, LZIC, MAD2L1BP, MAGED1, MAGOHB, MAIP1, MAK16, MANEA, MAP1LC3B, MAP2K3, MAP7D3, MBTPS1, MCFD2, MCPH1, MCTS1, MED29, MED31, MED6,
MED7, METAP2, METTL17, MGMT, MGST1, MICU1, MID1IP1, MIIP, MINDY4, MISFA, MKRN2, MLST8, MLXIPL, MMP1, MNS1, MOB4, MORF4L1, MPC2, MPHOSPH8, MRFAP1, MRFAP1L1, MRPL10, MRPL12, MRPL13, MRPL17,
MRPL30, MRPL36, MRPL51, MRPL57, MRPS11, MRPS16, MRPS17, MRPS2, MRPS21, MRPS23, MRPS25, MRPS26, MRPS27, MRPS30, MRPS33, MRPS6, MRPS7, MT1G, MT1X, MTERF4, MTRFR, MUTYH, MXD3, MYADM, NAA20,
NACA, NAP1L1, NARS1, NASP, NBDY, NCOA3, NDE1, NDUFA12, NDUFA7, NDUFA9, NDUFAF2, NDUFAF3, NDUFB1, NDUFB10, NDUFB11, NDUFB8, NDUFS1, NDUFS5, NDUFS6, NDUFV2, NDUFV3, NELFE, NFKBIA, NIPSNAP3A, NIT1,
NLRP7, NOL8, NOSTRIN, NPM1, NRDE2, NSA2, NSMCE1, NTAQ1, NUCB2, NUDT19, NUDT2, NUDT21, NUMB, NUP214, NUP35, NUP37, NVL, OARD1, OAZ1, OCIAD1, OCIAD2, ORMDL2, OST4, PAGR1, PAIP2,
PARD6A, PAXX, PCBD2, PCK2, PCLAF, PCNA, PCTP, PFDN2, PFDN5, PHLDA2, PHPT1, PHYH, PIGP, PIN4, PKHD1L1, PLEKHH3, PLEKHJ1, PMM2, PNPLA2, PNPLA8, POLD4, POLE2, POLR1D, POLR1E, POLR2H,
POLR2J, POLR2K, POLR2L, POMP, PPIA, PPIB, PPIH, PPIL3, PPP1R10, PPP1R42, PPY, PRAC2, PRDX5, PRP4K, PRPF18, PRPF19, PRPF4, PRR15L, PSMA1, PSMA2, PSMC3IP, PSMD14, PTER, PTGES3, PTGR1,
PTPMT1, PTRHD1, RAB13, RAB1A, RACK1, RAD23B, RAD51C, RAMAC, RAMACL, RAN, RBIS, RBM34, RBMX, RBP7, RDX, RFXANK, RGS4, RHNO1, RMP24, RNASEH2A, RNASEK, RNF103-CHMP3, RNF113A, RPAP3, RPL10A,
RPL11, RPL12, RPL14, RPL18A, RPL19, RPL21, RPL22, RPL22L1, RPL23, RPL26, RPL27A, RPL32, RPL34, RPL35, RPL35A, RPL36A, RPL36AL, RPL37, RPL38, RPL39, RPL8, RPLP2, RPP30, RPS10, RPS11,
RPS12, RPS13, RPS14, RPS15, RPS15A, RPS16, RPS18, RPS21, RPS23, RPS24, RPS25, RPS26, RPS27L, RPS29, RPS6, RPS9, RPSA, RSL24D1, RSRC2, RTF1, RUMY4, RWDD3, SCAMP3, SCARB2, SDAD1,
SEC11A, SEC11C, SEC61B, SELENOM, SELENOW, SEM1, SEMA3C, SEMA4D, SERF1B, SERP1, SF3B5, SF3B6, SIL1, SKIC3, SLC19A1, SLC25A5, SLC25A6, SLC27A5, SLC38A9, SLC39A9, SLC50A1, SLC9A1, SLC9B2, SLPI, SMIM11,
SNAPC5, SNRPA, SNRPD2, SNRPG, SNRPN, SNU13, SNX1, SP2, SPATA20, SPATA24, SPCS1, SPECC1, SPRED2, SRP14, SRP19, SRP9, SRPRA, SRSF3, STAG2, STAMBP, STEAP1, STK38, STMN1, STMP1, STX8,
SUB1, SUGP1, SUMO2, SUPT6H, SVBP, TAF13, TARS1, TBCA, TCEAL4, TCEAL8, TCEAL9, TCEANC2, TEFM, TGDS, TGFBR3L, THBS4, THG1L, THTPA, THYN1, TIGD2, TIMM8A, TIMM9, TK2, TLE6, TMA7,
TMED2, TMEM141, TMEM18, TMEM230, TMEM256, TMX2, TNFAIP8L2-SCNM1, TNFSF13, TOMM6, TOMM7, TOP1, TPT1, TRA2B, TRAPPC2, TRIQK, TRMT112, TTC17, TTC9C, TUBE1, TUFM, TWNK, UBA52, UBAP2L, UBB, UBE2C,
UBE2J2, UBE2K, UBE2L3, UBE2W, UBTF, UCHL1, UQCC2, UQCC6, UQCRB, UQCRC2, UQCRH, USP40, USP46, USP8, UTP11, VAMP2, VAMP4, VCF1, VDAC1, VDAC2, WDR70, WDR83OS, WIPI1, XTBD1, YAE1,
YAF2, YJU2, ZBED11, ZCCHC17, ZCCHC9, ZFAND3, ZNF138, ZNF226, ZNF425, ZNF581, ZNF585A, ZNF695, ZNF721, ZNG1F, ZNHIT1, ZNHIT3, ZRSR2, ZSWIM7

Down-regulated or lower (469):
NCOA6, B4GALT1, SF3A2, NEK4, MED13L, PIP5K1A, DNAJC9, LCLAT1, PFKL, GPSM3, TULP4, KCTD17, FOXK2, GAS2L1, AGAP3, HS2ST1, ZXDC, CDK14, PHLDA1, MLEC, FARSA, LIFR, ARVCF, SLC22A23, SPRY1,
TRIM8, HDHD5, HAPSTR1, ZNF664, ARHGAP44, ESYT1, DNMT3A, NEUROD2, IRF2BP2, MDK, GRK3, SH3BP4, PRKCH, EFNA5, MRPL19, FLVCR1, NF2, CYB561A3, BCR, SYNC, TBC1D8, OGA, EPB41L4B, NBEAL2, SLC38A12,
COTL1, MPRIP, SEPHS2, ERMP1, NUS1, PKN1, LPGAT1, CD276, ALDH3A2, PEBP1, MEX3D, SOWAHB, RAB21, GPA33, ZNF639, DGKZ, FZD5, PAN3, IRF2BP1, DYNC1H1, ZNF34, IBTK, CHDH, CLUH, PWWP2A,
CCNG2, ZNF358, SSBP3, PIK3R3, KCNK5, ADCY9, OPN3, MED27, ZDHHC21, VSTM2L, GAREM1, TMEM79, SLC7A1, NOL6, PXDN, CACNA1D, ASAP1, SLC44A2, DHX32, KHDC4, RALGAPB, SLC6A11, PANX1, PCNX4, OGFOD1,
SRRM2, NSUN2, SOD3, AKAP11, JSRP1, PDE4DIP, TGIF2, PBRM1, FGFR4, MYO10, KAZN, CDC73, SMAD4, ATP5MC3, RBM47, OR10H5, MSL1, BRME1, PPP1R9B, B4GALT2, RETREG2, CSGALNACT1, HOXC6, ZNF652, ZNF660,
PPP4C, ZNF302, ABTB3, PTGES2, CD59, CUL3, PIM2, ARHGEF18, CTNNB1, HUWE1, GRID1, ARHGEF12, FADS2, LCMT2, AK4, SH3BP2, GUCY1A2, CLPB, ANKIB1, TMX4, RNF168, SAV1, SLC49A4, TRPC1, B3GALNT2,
PITPNA, GOLM1, CHKA, ITSN1, FOXP1, C19orf81, STAT1, DOK4, LGI2, HMGCR, CRYBG1, PAQR9, MYH9, DIMT1, ZNF746, IPO8, USP22, KIFBP, SLFN12, PTPRS, SPAST, PURA, SORT1, BARD1, ABCG1,
KIAA0513, TSKU, SGPP2, TMTC2, AHCTF1, RHOBTB3, TMEM127, PODXL2, MGAT5, ALYREF, GJD3, CHKB, SH3TC1, JMY, PGRMC2, FYCO1, CXCL16, ELAVL2, ARHGEF2, GNA11, TMEM63C, HERPUD1, IFI44L, PABPN1, ATP6AP1,
CDC42EP3, RNASE3, XBP1, TMEM160, TMEM42, RBBP6, ELL2, REPS1, NCS1, NAALAD2, PTPRF, HS3ST1, PIK3C2B, MYO5B, MEX3B, GSTT4, ARHGAP29, XYLT2, OXSR1, H4C15, NEK6, TP53INP1, FUS, NXN, EAF1,
ACVR1B, MAPK9, HOOK3, LRIF1, MED14, FBXL18, NHERF2, PAX1, TMCC1, GTF2H3, UHRF1, ROCK2, ZNF460, MTCL2, EXOSC6, PTGFRN, LONP1, KLF15, ANK3, BCL2L11, UBE2O, DHRS7, CAMKMT, RNPEP, FMR1,
ALDH4A1, TPGS2, PFN2, LMBRD2, STT3B, MYCBP2, ZNG1B, UPF1, STAM2, DBNDD1, TCF12, TXNDC12, TASOR2, DGCR2, CDC42BPB, STK11, GGT1, MBD1, DIP2A, USP1, CILK1, HIPK3, NUBP2, ANAPC5, EPHB2,
SMARCC1, ZNF395, FLOT2, BCL11B, MSTO1, RAB3D, HEPACAM, ANAPC2, USP33, OSBPL8, ETFDH, TCF7L1, DIPK2A, C12orf56, ADAM32, DDI2, FNBP1L, AGFG1, SAE1, CASK, MYO1D, GGA2, TPRG1L, NACC1, ARF6,
RC3H1, DPYSL5, RPL23A, TSPAN3, YBX3, LARP1, SPTLC2, DIDO1, MAN2C1, FGF23, SPCS2, ATP1A4, NCBP2AS2, KCNJ3, RABL2B, PLEKHM2, WBP1L, MAPK14, AGXT, WIPI2, FOXJ2, PMEPA1, SOAT1, CBX6, PRPF8,
CNKSR3, SNX19, AKT1, NOL9, SLC38A10, PLEC, NETO2, DHCR24, UBP1, ARHGEF11, NEURL4, ZNF121, PERP, HOMER2, FAM199X, SDHB, FUCA1, KIAA0825, SIPA1L1, BMPR1B, RCBTB1, DVL1, USP38, RIC8B, TXNDC5,
GRIA4, UNC5B, UBA3, MACIR, CENPS-CORT, SUCO, IFT70A, TDP2, DKK3, ZNF775, ECE1, HIPK2, SMAP2, ACTN4, SMARCD3, ERLIN1, AMFR, YAP1, GUCD1, CHSY1, RBM3, HNRNPL, CNNM2, MYO1E, PLIN3,
TDP1, NR1D2, ANKRD44, ARHGAP39, ACSL3, GUCY1A1, ZZEF1, BLTP2, OGFR, MPP7, MYD88, PLOD1, TRPS1, PUF60, TASOR, DAG1, UBE2Q1, LMBR1, LGALS3BP, SQLE, ATP2C2, KRABD2, INMT, SEPTIN11, ULBP3,
GPC2, SDHA, RNF145, SOX12, QKI, FHIP1A, DLAT, LAD1, PDE12, ACADVL, SPATA13, PLEKHA5, FXR2, CAPN5, KHSRP, POM121, ST14, SESN3, MAP4K4, IRGQ, VPS37B, CAMSAP1, ATP13A3, SH3RF1, SLC2A1,
VAV2, GSPT1, PRMT6, JHY, ROMO1, JUN, RPN2, ZNF654, KDM1A, PRMT2IP, TBC1D24, ZPR1, FBXO48, ATG4D, MRPL18, SSBP4, NOL3, MTMR1, RYK, BRIX1, POLDIP2, APEX2, DPYSL3, TEX101, EHMT2,
PPM1D, IGFBP2, NETO1, PKN2, RHOU, LRRN1, AIRIM, KANSL1, STRN, EFNB2, CENPB, SPNS1, DVL2, NCALD, CSKMT, ARTN, PCMTD2, ABCB6, LRIG1

Gene set: GSE258991 1 V 4 ENZALUTAMIDE HUMAN
Study: GSE258991
